Killer Cell-Mediated Surveillance Malignancies GSE106078 1
Mus musculus, Enrichr library RNAseq Automatic GEO Signatures Mouse

Study: GSE106078
Set type: genes differentially expressed between conditions of a GEO RNA-seq study

Up-regulated or higher (250):
Hmgb2, Rap1gap2, S100a6, Neurl1b, Kif20a, Ncapd2, Pclaf, Pak1, Miso1, Cdca8, Kif23, Dapk2, Lipa, Epb41l3, Bcl2l1, Gm42674, Esco2, Actg-ps1, Bub1b, Cdca3, Ap1s1, Sgo2a, Fscn1, Stfa2l1, Kif22,
Ube2c, Ankrd33b, Nusap1, Slc43a3, Ctsb, Dpagt1, Stmn1, Cd68, Smim24, Pask, S100a4, I830077J02Rik, Dna2, Rasa4, Ccnb1, Ccnb2, Cdc6, Lrr1, Txn1, Anln, Neil3, Gm5576, Ldaf1, Depdc1a, Gm13167,
Plxdc1, Nt5dc2, Etv6, Itgb5, Il18bp, Hmox1, Cenpe, Chaf1a, Klrb1f, Spc24, Ppfia4, Ccnf, Rad51ap1, Slc33a1, Plk1, E2f1, Fam110a, Cdc45, Kifc1, Cntln, Slc40a1, Cdca2, Mcm10, H2az1, Ttk,
Cks2, Tacc3, Zeb2, Lpcat4, Ptms, Gas2l3, Arhgap19, Adgre4, Ndrg1, Ccna2, Rgs12, Rad54b, Lrp1, Atp1a3, BC030867, Clec7a, Ffar2, Gtse1, Anxa2, Slc7a7, Slc22a15, Cip2a, Myo1f, H1f0, Poc1a,
Ckap2l, Slc7a8, Gab2, Ankle1, Cdk14, Dhrs1, Pik3r6, Plch1, Galnt3, Timd4, E2f7, Flt3, Aurka, Foxm1, Cenph, Mki67, Sgo1, Ybx3, Asf1b, Kif15, Bard1, Kif14, Cdk1, Slc26a11, Rtkn2,
Prr11, Cx3cr1, St6galnac6, Eif4a3l1, Slc75a1, Naga, Dlgap5, Ect2, Bub1, Plbd1, Scarb1, Slpi, Csf3r, Stil, Cdc25c, Lig1, Tcf19, Cdkn3, Arsb, Abca9, Ccdc40, Lgals1, Depdc1b, Adap1, Dhrs3,
Gm8399, Vcam1, Lilrb4a, Nsl1, Glipr1, Rnf144b, Chp2, Pimreg, Brip1, Bak1, Ppt1, Kif4, Aspm, Arhgap11a, Slc66a3, Tk1, Tfdp1, Mt1, Mybl2, Lmnb1, Cbr2, Smox, Rsu1, Rorc, Atp2b4,
Efhd2, Cks1b, Incenp, Ncapg, Smc2, Tiam1, Cdkn2c, Tyms, Prr13, Prc1, Melk, Rbm47, Cd209a, Cyfip1, Pif1, Hmmr, Ticrr, Dpep2, Nfil3, Sh3pxd2b, Espl1, Birc5, Mis18bp1, Cdc20, Kif2c,
Spag5, Ifitm1, Anxa4, Sirpa, Nucb1, Aurkb, Rad54l, Slc11a1, Top2a, Trf, Ifi211, E2f8, Parpbp, Rrm2, Cfp, Tpx2, Acot7, Wdr62, Hjurp, Igf1, Creg1, Gm7336, Nuf2, Wee1, Kif11,
Tnfsf12, Troap, H2ax, Knstrn, Arhgef40, Cenpf, Niban1, Tgfbi, Ncaph, Slc43a1, Ptger2, Csf1r, Kif18b, Ctsd, Knl1, Rab3il1, Drc7, Uhrf1, Zfp367, Cit, Cadm1, Slc48a1, Ccr2, Cdca5, Fgr

Down-regulated or lower (249):
Abhd8, Abtb2, Acbd3, Acot2, Adh1, Agbl1, Akap12, Als2cl, Amd2, Amigo2, Ank, Aqr, Arhgap29, Arhgap6, Arhgef18, Arih2, Arl4a, Bach2, Bambi-ps1, Bicdl1, Bmf, Bmi1, Cacna1i, Cacnb1, Camsap2,
Ccdc137, Ccm2, Ccr7, Cd69, Cd83, Cdkn1b, Cerk, Chpf, Clcf1, Cnbp, Cnga1, Col6a4, Cpne4, Cry1, Csrnp2, Ctdp1, Cxcr4, Cxcr5, Cytip, Cyth1, Dgka, Dgkd, Dhx40, Dmbt1, Dnah8, Dnajb1,
Dnttip2, Donson, Dpysl2, Dusp10, Dusp11, Dyrk1a, Dyrk2, Dzip1, Eeig1, Egr3, Eif4a2, Eif4a3, Enc1, Entrep3, Epc1, Esco1, Erf, Ets1, Exosc6, Ezr, Fam107b, Fam78a, Fasn, Fbxo11, Foxo1,
Frat2, Frmd6, Gal3st2, Galnt6, Gch1, Gimap9, Gm10275, Gm12715, Gm14519, Gpank1, Gpbp1, Gramd4, Gtpbp4, Hbp1, Hccs, Hs3st3b1, Hsdl1, Hvcn1, Ifit1, Il4ra, Il7r, Irf1, Irf2bpl, Isg15, Itk,
Itm2a, Itpkb, Itpkc, Kbtbd11, Kcnh3, Kcnmb4, Kctd3, Kdm3a, Kif2a, Klf6, Lef1, Lmna, Lrrc23, Lrrc8a, Lsg1, Maf1, Malt1, Map3k14, Matr3, Med4, Mettl16, Mex3d, Mid1, Mllt3, Mllt6,
Msl3, Mtss1, Mturn, Myo10, N4bp2l2, N4bp3, Naa30, Nckap5l, Nfkbia, Niban3, Nmt2, Arc, Id3, Orc4, Otud1, Otulin, Pank4, Patj, Pced1b, Pde3b, Pgap1, Phf20, Pik3ip1, Plekha2, Plekha7,
Plekhf2, Polr1f, Polr2d, Ppp1r13b, Prkd2, Prps2, Prr7, Prss12, Ptges3-ps, Rab3ip, Rabgap1l, Rasa3, Rasgef1b, Rasgrp2, Retreg1, Retreg3, Rftn2, Rhobtb2, Rnf122, Rnf125, Rnf2, Rpl5, Rps16-ps2, Rps21, Rps3a2,
Rsbn1, Rsrc2, Rundc1, S1pr1, Saraf, Satb1, Sbk1, Scg5, Sdc4, Sgms1, Shisa8, Siah1a, Sirt1, Slc25a25, Slc30a1, Slu7, Smad7, Smchd1, Smurf1, Snx29, Sp6, Spice1, Srebf2, Srpk1, Ssh2,
Stk17b, Taf5l, Tagap, Tatdn2, Tbc1d10a, Tbc1d14, Tdp2, Tdrp, Tecpr1, Tgfbr2, Tgfbr3, Themis, Tmem64, Tmie, Toe1, Trib2, Trib3, Trim13, Trim25, Tsc22d3, Ttll4, Tubb2a, Tut1, Txnip, Urb1,
Usp12, Usp3, Uspl1, Vezf1, Vipr1, Vps37b, Wdr59, Wdr74, Wdr82, Xylt2, Zbtb2, Zc3hav1, Zfp110, Zfp212, Zfp281, Zfp51, Zfp747l1, Zfp773, Zfp869, Zfp87, Znrf3, Zxdb, Zyg11b
